Organism: Homo sapiens
Source: Harmonizome dataset Tahoe Therapeutics Tahoe 100M Perturbation Atlas
Set type: drug perturbation
Association: gene-drug perturbation associations by differential expression of gene following drug perturbation
Measurement: gene expression by RNA-seq

Increased expression (100):
- VIM (vimentin)
- AREG (amphiregulin)
- HSP90AA1 (heat shock protein 90 alpha family class A member 1)
- ANKRD12 (ankyrin repeat domain 12)
- TMEM41B (transmembrane protein 41B)
- FTL (ferritin light chain)
- HSP90AB1 (heat shock protein 90 alpha family class B member 1)
- RTN4 (reticulon 4)
- EIF1 (eukaryotic translation initiation factor 1)
- BIRC3 (baculoviral IAP repeat containing 3)
- RPS12 (ribosomal protein S12)
- RPL37A (ribosomal protein L37a)
- RPS8 (ribosomal protein S8)
- PCBP2 (poly(rC) binding protein 2)
- MATR3 (matrin 3)
- RPL23 (ribosomal protein L23)
- RPS3 (ribosomal protein S3)
- JMJD1C (jumonji domain containing 1C)
- NDUFV2 (NADH:ubiquinone oxidoreductase core subunit V2)
- DHX36 (DEAH-box helicase 36)
- CSNK1A1 (casein kinase 1 alpha 1)
- POLR2A (RNA polymerase II subunit A)
- NFAT5 (nuclear factor of activated T cells 5)
- NIPBL (NIPBL cohesin loading factor)
- HLA-A (major histocompatibility complex, class I, A)
- HSPD1 (heat shock protein family D (Hsp60) member 1)
- PIK3CA (phosphatidylinositol-4,5-bisphosphate 3-kinase catalytic subunit alpha)
- EZR (ezrin)
- POTEF (POTE ankyrin domain family member F)
- RACK1 (receptor for activated C kinase 1)
- ZNF638 (zinc finger protein 638)
- RPS6 (ribosomal protein S6)
- OSBPL8 (oxysterol binding protein like 8)
- PCM1 (pericentriolar material 1)
- MARCHF4 (membrane associated ring-CH-type finger 4)
- MBD5 (methyl-CpG binding domain protein 5)
- IPO7 (importin 7)
- ZBTB20 (zinc finger and BTB domain containing 20)
- PABPC1 (poly(A) binding protein cytoplasmic 1)
- ANKRD17 (ankyrin repeat domain 17)
- AKAP9 (A-kinase anchoring protein 9)
- UAP1 (UDP-N-acetylglucosamine pyrophosphorylase 1)
- DCAF7 (DDB1 and CUL4 associated factor 7)
- PRRC2C (proline rich coiled-coil 2C)
- PDIA6 (protein disulfide isomerase family A member 6)
- FNIP1 (folliculin interacting protein 1)
- KTN1 (kinectin 1)
- SEPTIN7 (septin 7)
- FXR1 (FMR1 autosomal homolog 1)
- EDN1 (endothelin 1)
- TUBA1B (tubulin alpha 1b)
- EEF1G (eukaryotic translation elongation factor 1 gamma)
- PNN (pinin, desmosome associated protein)
- YBX1 (Y-box binding protein 1)
- PHC3 (polyhomeotic homolog 3)
- NAP1L1 (nucleosome assembly protein 1 like 1)
- ITSN2 (intersectin 2)
- NACA (nascent polypeptide associated complex subunit alpha)
- SQSTM1 (sequestosome 1)
- ZNF292 (zinc finger protein 292)
- SBF2 (SET binding factor 2)
- SETD5 (SET domain containing 5)
- CCT4 (chaperonin containing TCP1 subunit 4)
- TXNRD1 (thioredoxin reductase 1)
- KLHL24 (kelch like family member 24)
- HSPA9 (heat shock protein family A (Hsp70) member 9)
- SOS1 (SOS Ras/Rac guanine nucleotide exchange factor 1)
- MYL12A (myosin light chain 12A)
- LDHA (lactate dehydrogenase A)
- TOP2A (DNA topoisomerase II alpha)
- HNRNPU (heterogeneous nuclear ribonucleoprotein U)
- NPM1 (nucleophosmin 1)
- RICTOR (RPTOR independent companion of MTOR complex 2)
- KDM5A (lysine demethylase 5A)
- MLLT10 (MLLT10 histone lysine methyltransferase DOT1L cofactor)
- PPFIBP1 (PPFIB scaffold protein 1)
- LDHB (lactate dehydrogenase B)
- TNPO1 (transportin 1)
- RAPGEF6 (Rap guanine nucleotide exchange factor 6)
- BNIP3L (BCL2 interacting protein 3 like)
- DCBLD2 (discoidin, CUB and LCCL domain containing 2)
- ADAM17 (ADAM metallopeptidase domain 17)
- NF1 (neurofibromin 1)
- YTHDC1 (YTH N6-methyladenosine RNA binding protein C1)
- TPI1 (triosephosphate isomerase 1)
- PTP4A2 (protein tyrosine phosphatase 4A2)
- ZEB1 (zinc finger E-box binding homeobox 1)
- RPL5 (ribosomal protein L5)
- VMP1 (vacuole membrane protein 1)
- HSPA4 (heat shock protein family A (Hsp70) member 4)
- DNAJC21 (DnaJ heat shock protein family (Hsp40) member C21)
- CCN2 (cellular communication network factor 2)
- WSB1 (WD repeat and SOCS box containing 1)
- APLP2 (amyloid beta precursor like protein 2)
- UBE2B (ubiquitin conjugating enzyme E2 B)
- PPP3R1 (protein phosphatase 3 regulatory subunit B, alpha)
- RSRC2 (arginine and serine rich coiled-coil 2)
- NKTR (natural killer cell triggering receptor)
- ATP6V0A1 (ATPase H+ transporting V0 subunit a1)
- RPL11 (ribosomal protein L11)

Decreased expression (100):
- NLGN1 (neuroligin 1)
- ROBO2 (roundabout guidance receptor 2)
- SEMA3A (semaphorin 3A)
- SCD (stearoyl-CoA desaturase)
- HMGA2 (high mobility group AT-hook 2)
- TENM3 (teneurin transmembrane protein 3)
- SLC38A2 (solute carrier family 38 member 2)
- PDE4D (phosphodiesterase 4D)
- TAS2R14 (taste 2 receptor member 14)
- AHNAK (AHNAK nucleoprotein)
- ACTG1 (actin gamma 1)
- MMP12 (matrix metallopeptidase 12)
- ERBB4 (erb-b2 receptor tyrosine kinase 4)
- CELF2 (CUGBP Elav-like family member 2)
- EHBP1 (EH domain binding protein 1)
- DPYD (dihydropyrimidine dehydrogenase)
- HNRNPA2B1 (heterogeneous nuclear ribonucleoprotein A2/B1)
- DST (dystonin)
- PCDH7 (protocadherin 7)
- ALDH1A1 (aldehyde dehydrogenase 1 family member A1)
- IMMP2L (inner mitochondrial membrane peptidase subunit 2)
- ZNF804A (zinc finger protein 804A)
- HSPA5 (heat shock protein family A (Hsp70) member 5)
- RERE (arginine-glutamic acid dipeptide repeats)
- LRPPRC (leucine rich pentatricopeptide repeat containing)
- ADIPOR2 (adiponectin receptor 2)
- NEBL (nebulette)
- KCNQ5 (potassium voltage-gated channel subfamily Q member 5)
- ADGRG6 (adhesion G protein-coupled receptor G6)
- NSD2 (nuclear receptor binding SET domain protein 2)
- BABAM2 (BRISC and BRCA1 A complex member 2)
- HDAC9 (histone deacetylase 9)
- MSRB3 (methionine sulfoxide reductase B3)
- SEMA3C (semaphorin 3C)
- CDH12 (cadherin 12)
- NHSL1 (NHS like 1)
- MTAP (methylthioadenosine phosphorylase)
- SLC7A11 (solute carrier family 7 member 11)
- AXIN2 (axin 2)
- YAP1 (Yes1 associated transcriptional regulator)
- FUS (FUS DNA/RNA binding protein)
- PITPNC1 (phosphatidylinositol transfer protein cytoplasmic 1)
- ANKS1B (ankyrin repeat and sterile alpha motif domain containing 1B)
- TBC1D5 (TBC1 domain family member 5)
- RIMS2 (regulating synaptic membrane exocytosis 2)
- MTHFD1L (methylenetetrahydrofolate dehydrogenase (NADP+ dependent) 1 like)
- TBL1XR1 (TBL1X/Y related 1)
- LRRTM4 (leucine rich repeat transmembrane neuronal 4)
- CMSS1 (cms1 ribosomal small subunit homolog)
- ZNF217 (zinc finger protein 217)
- NUP98 (nucleoporin 98 and 96 precursor)
- EPHA6 (EPH receptor A6)
- H1-0 (H1.0 linker histone)
- NABP1 (nucleic acid binding protein 1)
- ACACA (acetyl-CoA carboxylase alpha)
- EDARADD (EDAR associated via death domain)
- RBMS3 (RNA binding motif single stranded interacting protein 3)
- TMSB10 (thymosin beta 10)
- COMMD10 (COMM domain containing 10)
- RNF213 (ring finger protein 213)
- VTI1A (vesicle transport through interaction with t-SNAREs 1A)
- CMIP (c-Maf inducing protein)
- TMEM123 (transmembrane protein 123)
- NR6A1 (nuclear receptor subfamily 6 group A member 1)
- LARP4B (La ribonucleoprotein 4B)
- INTS6 (integrator complex subunit 6)
- COL5A2 (collagen type V alpha 2 chain)
- MAP4 (microtubule associated protein 4)
- LMO7 (LIM domain 7)
- SMYD3 (SET and MYND domain containing 3)
- CANX (calnexin)
- SMURF2 (SMAD specific E3 ubiquitin protein ligase 2)
- NASP (nuclear autoantigenic sperm protein)
- PPP6R3 (protein phosphatase 6 regulatory subunit 3)
- PTGES3 (prostaglandin E synthase 3)
- RANBP17 (RAN binding protein 17)
- GNB1 (G protein subunit beta 1)
- NPC1 (NPC intracellular cholesterol transporter 1)
- FAF1 (Fas associated factor 1)
- MAP1B (microtubule associated protein 1B)
- RPS9 (ribosomal protein S9)
- DIAPH3 (diaphanous related formin 3)
- ACLY (ATP citrate lyase)
- TMEM108 (transmembrane protein 108)
- NR5A2 (nuclear receptor subfamily 5 group A member 2)
- TUBB (tubulin beta class I)
- PRIM2 (DNA primase subunit 2)
- AGAP1 (ArfGAP with GTPase domain, ankyrin repeat and PH domain 1)
- CCDC57 (coiled-coil domain containing 57)
- NCAM2 (neural cell adhesion molecule 2)
- NFIB (nuclear factor I B)
- PPP1R10 (protein phosphatase 1 regulatory subunit 10)
- AEBP2 (AE binding protein 2)
- EIF4A1 (eukaryotic translation initiation factor 4A1)
- ACTN4 (actinin alpha 4)
- CSE1L (chromosome segregation 1 like)
- DLC1 (DLC1 Rho GTPase activating protein)
- GSK3B (glycogen synthase kinase 3 beta)
- DYNC1H1 (dynein cytoplasmic 1 heavy chain 1)
- WDR1 (WD repeat domain 1)

Gene set: Bentamapimod_A-427
Bentamapimod perturbation in A-427 cell line (Tahoe Therapeutics)
